Organism: Homo sapiens
Source: Enrichr library LINCS L1000 Chem Pert
Set type: genes differentially expressed after treatment with a drug or compound
Resource: https://clue.io/

Up-regulated or higher (110):
- AGR2 (anterior gradient 2, protein disulphide isomerase family member)
- AGT (angiotensinogen)
- AKR1C1 (aldo-keto reductase family 1 member C1)
- AKR1C2 (aldo-keto reductase family 1 member C2)
- AKR1C3 (aldo-keto reductase family 1 member C3)
- AMACR (alpha-methylacyl-CoA racemase)
- AMDHD2 (amidohydrolase domain containing 2)
- ARL6IP5 (ARF like GTPase 6 interacting protein 5)
- ATP2B4 (ATPase plasma membrane Ca2+ transporting 4)
- ATP6V0E1 (ATPase H+ transporting V0 subunit e1)
- BECN1 (beclin 1)
- BNIP3 (BCL2 interacting protein 3)
- BNIP3L (BCL2 interacting protein 3 like)
- CAPN1 (calpain 1)
- CASK (calcium/calmodulin dependent serine protein kinase)
- CASP7 (caspase 7)
- CCN3 (cellular communication network factor 3)
- CFB (complement factor B)
- CPD (carboxypeptidase D)
- CTSA (cathepsin A)
- CYB5A (cytochrome b5 type A)
- DDC (dopa decarboxylase)
- DDR1 (discoidin domain receptor tyrosine kinase 1)
- DNAJB2 (DnaJ heat shock protein family (Hsp40) member B2)
- DPP4 (dipeptidyl peptidase 4)
- E2F2 (E2F transcription factor 2)
- EGFL6 (EGF like domain multiple 6)
- EML3 (EMAP like 3)
- EPHX1 (epoxide hydrolase 1)
- ERBB2 (erb-b2 receptor tyrosine kinase 2)
- F13A1 (coagulation factor XIII A chain)
- FADS3 (fatty acid desaturase 3)
- FGB (fibrinogen beta chain)
- FGG (fibrinogen gamma chain)
- FOSL2 (FOS like 2, AP-1 transcription factor subunit)
- GLOD4 (glyoxalase domain containing 4)
- GNAS (GNAS complex locus)
- GSTM3 (glutathione S-transferase mu 3)
- H1-2 (H1.2 linker histone, cluster member)
- H2AC6 (H2A clustered histone 6)
- H2BC12 (H2B clustered histone 12)
- H2BC12L (H2B clustered histone 12 like)
- H2BC5 (H2B clustered histone 5)
- HAB1
- HCFC1R1 (host cell factor C1 regulator 1)
- HLA-DQA1 (major histocompatibility complex, class II, DQ alpha 1)
- HMGCS1 (3-hydroxy-3-methylglutaryl-CoA synthase 1)
- HMOX1 (heme oxygenase 1)
- HSPB1 (heat shock protein family B (small) member 1)
- HSPB8 (heat shock protein family B (small) member 8)
- IDH1 (isocitrate dehydrogenase (NADP(+)) 1)
- IGFBP2 (insulin like growth factor binding protein 2)
- JUP (junction plakoglobin)
- LAMP2 (lysosome associated membrane protein 2)
- LBP (lipopolysaccharide binding protein)
- LCN2 (lipocalin 2)
- LEF1 (lymphoid enhancer binding factor 1)
- LGALS8 (galectin 8)
- MAGED2 (MAGE family member D2)
- MME (membrane metalloendopeptidase)
- MTSS1 (MTSS I-BAR domain containing 1)
- MUC1 (mucin 1, cell surface associated)
- MVP (major vault protein)
- NAT1 (N-acetyltransferase 1)
- NDRG1 (N-myc downstream regulated 1)
- NPC2 (NPC intracellular cholesterol transporter 2)
- NR3C1 (nuclear receptor subfamily 3 group C member 1)
- NUPR1 (nuclear protein 1, transcriptional regulator)
- OLFML2B (olfactomedin like 2B)
- PAPSS2 (3'-phosphoadenosine 5'-phosphosulfate synthase 2)
- PBXIP1 (PBX homeobox interacting protein 1)
- PDZK1IP1 (PDZK1 interacting protein 1)
- PENK (proenkephalin)
- PGGHG (protein-glucosylgalactosylhydroxylysine glucosidase)
- PIEZO2 (piezo type mechanosensitive ion channel component 2)
- PIK3R1 (phosphoinositide-3-kinase regulatory subunit 1)
- PIK3R3 (phosphoinositide-3-kinase regulatory subunit 3)
- PIR (pirin)
- PLPP1 (phospholipid phosphatase 1)
- PRSS23 (serine protease 23)
- PRUNE1 (prune exopolyphosphatase 1)
- PTGER3 (prostaglandin E receptor 3)
- RARRES1 (retinoic acid receptor responder 1)
- RBM15B (RNA binding motif protein 15B)
- RCAN1 (regulator of calcineurin 1)
- REEP1 (receptor accessory protein 1)
- RETREG1 (reticulophagy regulator 1)
- RIT1 (Ras like without CAAX 1)
- SCARB1 (scavenger receptor class B member 1)
- SCNN1A (sodium channel epithelial 1 subunit alpha)
- SEL1L3 (SEL1L family member 3)
- SERINC5 (serine incorporator 5)
- SLC1A1 (solute carrier family 1 member 1)
- SLC34A2 (solute carrier family 34 member 2)
- SLPI (secretory leukocyte peptidase inhibitor)
- SNCA (synuclein alpha)
- SPON2 (spondin 2)
- SYNE2 (spectrin repeat containing nuclear envelope protein 2)
- TGFBI (transforming growth factor beta induced)
- TMEM59 (transmembrane protein 59)
- TRIM16 (tripartite motif containing 16)
- TSC22D1 (TSC22 domain family member 1)
- UCP2 (uncoupling protein 2)
- UGDH (UDP-glucose 6-dehydrogenase)
- VAMP1 (vesicle associated membrane protein 1)
- VAT1 (vesicle amine transport 1)
- VAV3 (vav guanine nucleotide exchange factor 3)
- WDTC1 (WD and tetratricopeptide repeats 1)
- WFDC2 (WAP four-disulfide core domain 2)
- XBP1 (X-box binding protein 1)

Down-regulated or lower (164):
RAP1GAP, MCM5, H4C3, PCNA, GTSE1, CENPA, DNAJC9, BIRC5, RFC2, PHLDA2, FST, NEMP1, CDCA4, IER2, CDC6, CCNB2, CCL2, WEE1, GINS4, MTHFD2, PDE4B, CLC, RNF138, CENPU, CXCL14,
PTPRN2, PRNP, BPHL, HJURP, EPHA2, FERMT1, MCM2, TPX2, STX1A, RHOBTB3, MCM3, ASPM, ORC6, PDGFRA, PLPBP, LMO3, EIF5A, IER3, CDC25A, RRP12, KIF14, CXCL11, KIF20A, FANCI, TYMS,
CHIC2, ZWINT, HMGB2, SPRY2, TRIP13, ZNF395, PHKA1, CDCA8, PUS7, PHLDA1, PRG2, PLEKHJ1, CSRP1, HELLS, TFAP2A, TOP2A, GINS2, MAFF, FOSL1, CDC45, DUSP6, CPE, TFDP1, PLK1, POLE2,
DKK3, NOLC1, PAICS, CDK1, UBE2G2, RFC5, SLC43A3, MPO, IGL, ESPL1, MT1E, CENPF, MAD2L1, ANXA1, RIOX2, GINS1, KIF11, MYC, MARCKS, AZGP1, ZFPM2, SSRP1, CDC20, ENC1, DKK1,
EIF5, NCAPH, DUSP4, YKT6, MCM4, ASF1B, RRM2, NT5E, CCND1, AURKB, HAT1, PPAT, NFIB, FJX1, PCLAF, PTPRZ1, MKI67, TSPAN4, KIF4A, EZH2, AKT3, CEP55, MELK, HOPX, HHEX,
MCM10, MGLL, H2AX, ARMCX2, SUV39H1, ZNF721, DTL, UAP1, DSCC1, IL13RA2, HBEGF, PSRC1, GALNT6, KIF18B, FBP1, SEMA3C, SPRR3, CDK4, LAMP5, DLGAP5, WARS1, VCAN, MCM6, MTHFD1, CCNA2,
SFRP1, FEN1, FKSG49, ARHGDIA, ATAD2, EIF4A1, KCTD12, BUB1, MYBL1, EXO1, PBK, C7, COL10A1, MCM7

Set: LJP007 HCC515 24H-PD-0325901-3.33
